Organism: Homo sapiens
Source: Enrichr library LINCS L1000 Chem Pert
Set type: genes differentially expressed after treatment with a drug or compound
Resource: https://clue.io/

Up-regulated or higher (205):
A2M, ABCF3, ACKR3, ADAMDEC1, ADCY1, ADGRL1, ADIRF, AFG2B, AGT, AIF1, ALDH5A1, ANGPTL2, ANKRD10, APLP1, APOC1, APOC2, APOE, APPBP2, AQP1, AREG, B3GALNT1, BCL6, BIK, BTG3, C1QA,
C1QB, C2, C3, CA11, CA2, CCL5, CCL8, CCR1, CD163, CD86, CD9, CDC50B, CDK5R1, CEBPD, CERS6, CFB, CFD, CHERP, CHI3L1, CKB, CLU, COL11A1, COL3A1, COLEC12, CPE,
CSPG5, CST3, CSTA, CTNND2, CTSK, CTSZ, CXADR, CXCL10, CXCL11, CXCL13, CXCL9, CYBB, EIF5A, ELANE, ENPP2, EPHX1, ESR1, FAM131A, FAM234B, FCER1G, FCGR1BP, FEZ1, FGFR3, GAD1, GAL,
GLUD1, GLUL, GPC4, GPM6A, GPNMB, GPR137B, GPR183, GSTT1, GTF2H2B, H1-2, H2AC6, H2BC12, H2BC12L, H2BC21, H2BC5, H2BC6, HLA-DQA1, HNMT, HSD11B1, HSPA6, IDO1, IFI27, IFI6, IFITM1, IL10RA,
INSM1, IRF8, ISYNA1, JAG1, KCNJ2, KCTD12, KLF4, LAMP2, LGALS3, LGALS4, LOC100507397, LPCAT4, LST1, LYZ, MAFB, MAFF, MCTP2, MICB, MINDY1, MMP1, MS4A4A, MS4A6A, MT1E, MT1F, MXRA5,
NBEA, NCAN, NID1, NMU, NOX4, NR4A2, OLFM1, PAK6, PDGFRA, PEG3, PER2, PLEKHF2, PLPPR4, PLTP, PMP22, POLG2, PPM1D, PRKAR2B, PTGER4, PTPRN2, RAE1, RAI2, RAP1GAP2, RARRES2, REG1A,
RETREG1, RGCC, RIOK3, RNASE6, RNASET2, RNF128, RSL1D1, RTN1, SAT1, SCG2, SDC3, SDC4, SELENOP, SERPINF1, SERPING1, SERPINI1, SESN1, SEZ6L2, SHTN1, SLC1A3, SLC30A1, SLC6A8, SNX10, SOD2, SPARCL1,
SPDEF, SPON1, ST18, SULF1, SYBU, TAP1, TENT5A, TICAM1, TIPARP, TMEM158, TMEM176B, TMEM59, TOB1, TPGS2, TRIM36, TSPAN12, TWIST1, TYROBP, VWA5A, WFDC1, ZNF211, ZNF264, ZNF274, ZNF304, ZNF331,
ZNF394, ZNF468, ZNF551, ZNF83, ZNF91

Down-regulated or lower (144):
- PGD (phosphogluconate dehydrogenase)
- RDX (radixin)
- RAPGEF2 (Rap guanine nucleotide exchange factor 2)
- SYNCRIP (synaptotagmin binding cytoplasmic RNA interacting protein)
- MBNL1 (muscleblind like splicing regulator 1)
- CYP1B1 (cytochrome P450 family 1 subfamily B member 1)
- NIBAN1 (niban apoptosis regulator 1)
- USP9X (ubiquitin specific peptidase 9 X-linked)
- SLPI (secretory leukocyte peptidase inhibitor)
- CDKN3 (cyclin dependent kinase inhibitor 3)
- SLC26A2 (solute carrier family 26 member 2)
- TACC3 (transforming acidic coiled-coil containing protein 3)
- NEK2 (NIMA related kinase 2)
- MAD2L1 (mitotic arrest deficient 2 like 1)
- TRIM29 (tripartite motif containing 29)
- H1-0 (H1.0 linker histone)
- WDR6 (WD repeat domain 6)
- PAX8 (paired box 8)
- MYBPC1 (myosin binding protein C1)
- CCNA2 (cyclin A2)
- TPM1 (tropomyosin 1)
- MET (MET proto-oncogene, receptor tyrosine kinase)
- NEK7 (NIMA related kinase 7)
- ATF1 (activating transcription factor 1)
- CEP55 (centrosomal protein 55)
- MPZL1 (myelin protein zero like 1)
- HSPA8 (heat shock protein family A (Hsp70) member 8)
- CENPE (centromere protein E)
- FNDC3B (fibronectin type III domain containing 3B)
- AURKB (aurora kinase B)
- MKI67 (marker of proliferation Ki-67)
- DLGAP5 (DLG associated protein 5)
- BLMH (bleomycin hydrolase)
- POP4 (POP4 ribonuclease P/MRP subunit)
- SFRP1 (secreted frizzled related protein 1)
- CD59 (CD59 molecule (CD59 blood group))
- HPGD (15-hydroxyprostaglandin dehydrogenase)
- TM4SF1 (transmembrane 4 L six family member 1)
- ARHGEF12 (Rho guanine nucleotide exchange factor 12)
- COL1A1 (collagen type I alpha 1 chain)
- GALE (UDP-galactose-4-epimerase)
- ADGRG2 (adhesion G protein-coupled receptor G2)
- ZNF185 (zinc finger protein 185 with LIM domain)
- UGP2 (UDP-glucose pyrophosphorylase 2)
- IGF2BP3 (insulin like growth factor 2 mRNA binding protein 3)
- TNIP1 (TNFAIP3 interacting protein 1)
- TCN1 (transcobalamin 1)
- GRB10 (growth factor receptor bound protein 10)
- GTPBP8 (GTP binding protein 8)
- CKS2 (CDC28 protein kinase regulatory subunit 2)
- HDDC2 (HD domain containing 2)
- SRSF3 (serine and arginine rich splicing factor 3)
- ITGA6 (integrin subunit alpha 6)
- RASA1 (RAS p21 protein activator 1)
- ELF5 (E74 like ETS transcription factor 5)
- GABRP (gamma-aminobutyric acid type A receptor subunit pi)
- KLHL9 (kelch like family member 9)
- SORBS2 (sorbin and SH3 domain containing 2)
- BRCA1 (BRCA1 DNA repair associated)
- CD24 (CD24 molecule)
- CAST (calpastatin)
- ASPM (assembly factor for spindle microtubules)
- GPX2 (glutathione peroxidase 2)
- TRAK2 (trafficking kinesin protein 2)
- LDHB (lactate dehydrogenase B)
- EIF5A (eukaryotic translation initiation factor 5A)
- ANXA7 (annexin A7)
- AMIGO2 (adhesion molecule with Ig like domain 2)
- ZDHHC6 (zDHHC palmitoyltransferase 6)
- TGFBR2 (transforming growth factor beta receptor 2)
- FDFT1 (farnesyl-diphosphate farnesyltransferase 1)
- NRG1 (neuregulin 1)
- RARRES1 (retinoic acid receptor responder 1)
- CENPA (centromere protein A)
- ADAM10 (ADAM metallopeptidase domain 10)
- AURKA (aurora kinase A)
- IGF1R (insulin like growth factor 1 receptor)
- ID4 (inhibitor of DNA binding 4)
- AOPEP (aminopeptidase O (putative))
- UCHL1 (ubiquitin C-terminal hydrolase L1)
- PLK1 (polo like kinase 1)
- ENO1 (enolase 1)
- AKR1B10 (aldo-keto reductase family 1 member B10)
- ACSL3 (acyl-CoA synthetase long chain family member 3)
- NAV2 (neuron navigator 2)
- PSMG1 (proteasome assembly chaperone 1)
- AKAP7 (A-kinase anchoring protein 7)
- KLF6 (KLF transcription factor 6)
- FZD7 (frizzled class receptor 7)
- HAS2 (hyaluronan synthase 2)
- DLC1 (DLC1 Rho GTPase activating protein)
- COASY (Coenzyme A synthase)
- MRPL15 (mitochondrial ribosomal protein L15)
- ICAM2 (intercellular adhesion molecule 2)
- CBX3 (chromobox 3)
- FZD2 (frizzled class receptor 2)
- TUBB4B (tubulin beta 4B class IVb)
- HPF1 (histone PARylation factor 1)
- CDCA3 (cell division cycle associated 3)
- RCAN1 (regulator of calcineurin 1)
- AKR1B1 (aldo-keto reductase family 1 member B)
- SMC4 (structural maintenance of chromosomes 4)
- ST6GAL1 (ST6 beta-galactoside alpha-2,6-sialyltransferase 1)
- COA3 (cytochrome c oxidase assembly factor 3)
- MUC5B (mucin 5B, oligomeric mucus/gel-forming)
- RBMX (RNA binding motif protein X-linked)
- CLTA (clathrin light chain A)
- GSTP1 (glutathione S-transferase pi 1)
- C2CD5 (C2 calcium dependent domain containing 5)
- HNRNPDL (heterogeneous nuclear ribonucleoprotein D like)
- CFLAR (CASP8 and FADD like apoptosis regulator)
- MICALL1 (MICAL like 1)
- HMGB2 (high mobility group box 2)
- SLC7A11 (solute carrier family 7 member 11)
- TUBB3 (tubulin beta 3 class III)
- SYNM (synemin)
- NFATC3 (nuclear factor of activated T cells 3)
- LXN (latexin)
- ALDH3A1 (aldehyde dehydrogenase 3 family member A1)
- TSPYL5 (TSPY like 5)
- POLD4 (DNA polymerase delta 4, accessory subunit)
- CDC20 (cell division cycle 20)
- STMN1 (stathmin 1)
- ALCAM (activated leukocyte cell adhesion molecule)
- RBMS1 (RNA binding motif single stranded interacting protein 1)
- EGFR (epidermal growth factor receptor)
- RABGAP1 (RAB GTPase activating protein 1)
- CDH2 (cadherin 2)
- S100P (S100 calcium binding protein P)
- TOP2A (DNA topoisomerase II alpha)
- DMD (dystrophin)
- ORMDL2 (ORMDL sphingolipid biosynthesis regulator 2)
- CSGALNACT1 (chondroitin sulfate N-acetylgalactosaminyltransferase 1)
- GPC3 (glypican 3)
- LPIN1 (lipin 1)
- LAMP5 (lysosome associated membrane protein 5)
- HNRNPH3 (heterogeneous nuclear ribonucleoprotein H3)
- HMGB1 (high mobility group box 1)
- CKAP4 (cytoskeleton associated protein 4)
- RPS11 (ribosomal protein S11)
- CDC25B (cell division cycle 25B)
- RGS4 (regulator of G protein signaling 4)
- ARFIP2 (ARF interacting protein 2)
- KLK6 (kallikrein related peptidase 6)

Gene list: LJP006 HA1E 24H-PHA-793887-10
